CRCGN011_HEPG2_24H:N20
Homo sapiens, Harmonizome dataset Carcinogenome Chemical Perturbation Carcinogenicity Signatures

coumophos 9.92 um perturbation at 24 h in HEPG2 (Carcinogenome)

Set type: small molecule perturbation
Association: gene-small molecule perturbation associations by differential expression of gene following small molecule perturbation
Measurement: gene expression by L1000 assay

Increased expression (36):
NUDT9, JADE2, ABCC5, CARMIL1, RPP38, UBQLN2, LCN2, CHMP6, PPARG, INPP4B, IKBKE, CCDC85B, LOC122526780, NOSIP, CCL2, KDM5A, HLA-DRA, EIF4EBP3, BPIFA1, EIF4EBP1, FOXRED2, CEBPA, SDAD1, SMIM10L1, TXNL4B,
MSRB2, SPRING1, PRSS21, ALG8, COPS7A, FOXM1, TRAPPC2L, BANF1, UBFD1, BANP, ARL6IP1

Decreased expression (32):
- LDHD (lactate dehydrogenase D)
- PCNA (proliferating cell nuclear antigen)
- MRPS2 (mitochondrial ribosomal protein S2)
- UGDH (UDP-glucose 6-dehydrogenase)
- TRIB3 (tribbles pseudokinase 3)
- IARS2 (isoleucyl-tRNA synthetase 2, mitochondrial)
- GOLT1B (golgi transport 1B)
- CASP3 (caspase 3)
- DHRS7 (dehydrogenase/reductase 7)
- CDC20 (cell division cycle 20)
- ZMIZ1 (zinc finger MIZ-type containing 1)
- TLCD3A (TLC domain containing 3A)
- GADD45A (growth arrest and DNA damage inducible alpha)
- LYPLA1 (lysophospholipase 1)
- ANKRD10 (ankyrin repeat domain 10)
- MAPK13 (mitogen-activated protein kinase 13)
- ITFG1 (integrin alpha FG-GAP repeat containing 1)
- RNF167 (ring finger protein 167)
- RGS2 (regulator of G protein signaling 2)
- ZNF423 (zinc finger protein 423)
- GBE1 (1,4-alpha-glucan branching enzyme 1)
- SLC7A5 (solute carrier family 7 member 5)
- FOS (Fos proto-oncogene, AP-1 transcription factor subunit)
- SMPD3 (sphingomyelin phosphodiesterase 3)
- SCN3A (sodium voltage-gated channel alpha subunit 3)
- CA2 (carbonic anhydrase 2)
- RECK (reversion inducing cysteine rich protein with kazal motifs)
- EPS8L2 (EPS8 signaling adaptor L2)
- KHDC4 (KH domain containing 4, pre-mRNA splicing factor)
- NFASC (neurofascin)
- MRPL15 (mitochondrial ribosomal protein L15)
- SLC14A1 (solute carrier family 14 member 1 (Kidd blood group))
